Organism: Mus musculus
Source: Enrichr library Aging Perturbations from GEO
Set type: genes differentially expressed between older and younger samples
Resource: http://www.ncbi.nlm.nih.gov/geo/

Up-regulated or higher (301):
2300009A05Rik, Aamdc, Acot13, Adig, Adipoq, Anapc13, Apoc1, Arln, Atox1, Atp5f1c, Atp5f1d, Atp5f1e, Atp5mc2, Atp5mf, Atp5mg, Atp5mj, Atp5pd, Atp5pf, Atp5po, Atp6v0e, Aurkaip1, B2m, Bbln, BC002163, Bloc1s1,
Bola3, Cfd, Chchd1, Chchd10, Chchd7, Ckb, Ckm, Cmc1, Coa3, Comt, Cops9, Cox14, Cox17, Cox19, Cox20, Cox4i1, Cox5a, Cox5b, Cox6a1, Cox6a2, Cox6b1, Cox6c, Cox7a1, Cox7b, Cox8b,
Coxfa4, Cst3, Cstb, Cyb5a, D8Ertd738e, Dbi, Dnajc15, Dnlz, Dpm3, Edf1, Eif1, Eif4ebp1, Elob, Etfb, Fabp3, Fabp4, Fam162a, Fmc1, Ftl1, G0s2, Gabarap, Gapdh, Glrx5, Gm10029, Gm6988,
Gpx3, Gpx4, Grcc10, Gstk1, H2ac10, H2ac13, H2ac19, H2ac20, H2bc7, H4c1, Hba-a1, Hbb-bs, Hbb-bt, Higd2a, Hint1, Hint2, Hint3, Hrc, Hsd11b1, Hsd17b10, Hspe1, Hypk, Ifi27l2a, Ifitm2, Ifitm3,
Immp2l, Iscu, Bri3, Krtcap2, Lamtor4, Lgals1, Lsm4, Ly6a, Mb, Mcee, Mcrip2, Med10, Mgst3, Micos13, Mien1, Mif, Mrap, Mrpl14, Mrpl17, Mrpl23, Mrpl27, Mrpl30, Mrpl33, Mrpl34, Mrpl42,
Mrpl52, Mrpl53, Mrpl54, Mrps12, Mrps16, Mrps18a, Mrps18c, Mrps21, Mrps24, Mrps33, Mrps34, Mrps28, Mrps6, mt-Atp6, mt-Co2, Mt1, Mtln, Mtres1, Mustn1, Myl1, Myl2, Myl6, Mylpf, Ndufa1, Ndufa11,
Ndufa12, Ndufa13, Ndufa2, Ndufa3, Ndufa5, Ndufa6, Ndufa7, Ndufa8, Ndufab1, Ndufb10, Ndufb3, Ndufb5, Ndufb6, Ndufb7, Ndufb8, Ndufb9, Ndufc1, Ndufc2, Ndufs4, Ndufs6, Ndufs7, Ndufs8, Ndufv2, Ndufv3, Nedd8,
Nenf, Nme1, Nme2, Nupr1, Park7, Pcbd2, Pex39, Pfdn2, Pfdn5, Pgam2, Phf5a, Phpt1, Pigbos1, Polr2f, Polr2l, Pomp, Pop5, Ppargc1b, Ppia, Prdx5, Psenen, Psma2, Psmb3, Psmb6, Pvalb,
Rabac1, Rbx1, Rgcc, Rnu6, Rpl10a, Rpl12, Rpl18, Rpl18a, Rpl19, Rpl23, Rpl24, Rpl26, Rpl27, Rpl27a, Rpl28, Rpl29, Rpl31, Rpl32, Rpl34, Rpl35, Rpl36al, Rpl36a, Rpl37, Rpl38, Rpl39, Rpl41,
Rpl9, Rplp1, Rplp2, Rps10, Rps11, Rps12, Rps12-ps24, Rps13, Rps14, Rps15, Rps16, Rps19, Rps21, Rps24, Rps25, Rps26, Rps27l, Rps29, Rps3, Rps4x, Rps5, Rps7, Rps8, Rps9, S100a1,
S100a11, S100a13, S100a6, Sec61g, Selenow, Sem1, Serf2, Slirp, Smdt1, Smim11, Smim26, Sncg, Snrpd2, Sod1, Sod2, Spcs1, Srp14, Ss18l2, Ssr4, Sun2, Taf10, Tbca, Tcap, Timm8b, Tmbim4,
Tmem126a, Tmem147, Tmem14c, Tmem160, Tmem205, Tmem208, Tmem223, Tmem256, Tmem88, Tmsb4x, Tnnc2, Tnni2, Tnnt3, Tomm6, Tomm7, Trappc2l, Tspo, Ubl5, Uqcc2, Uqcr10, Uqcr11, Uqcrh, Uxt, Vegfb, Zcrb1

Down-regulated or lower (299):
Ets2, Vdac3, Tpm3, Itpk1, Uqcrc1, Hspa9, Aacs, Psmd1, Mfge8, Acadm, Acadvl, Ubb, Lamp1, Aifm2, Uqcc1, Pdhb, Herpud1, Agpat2, Srsf5, Adipor2, Psmd13, Fcgrt, Uqcrc2, Prnp, Tufm,
Ucp1, Dag1, Ndufv1, Pttg1ip, Sbk1, Maf1, Tpi1, Ldha, Mbnl2, Gstz1, Cct4, Slc24a3, Slc25a3, Poldip2, Pfkl, Mgrn1, Anxa5, Nrep, Prdx3, Got2, Suds3, Ppp1r3c, Apeh, Acss2, Idh3g,
Aplp2, Cidec, Cd274, Rab2a, Pdk4, Chpt1, Decr1, Eif4a2, Eif3f, Neat1, Cav1, Cebpb, Cers2, Uaca, Syap1, Ldb1, Hnrnpm, Gde1, mt-Nd4, Tmem200b, Pygl, Eif4h, Bscl2, Actr1a, Elovl6,
Pgm2, Gm6548, Eef1a1, mt-Cytb, Anxa2, Fhl1, Aco2, Pcyox1, Pdha1, Osbpl9, Hp1bp3, Mtch1, Hsd17b4, Pdia3, Oat, Angptl4, Cavin2, Atp5f1b, Klhdc2, Idh3a, Gpi1, Cidea, Ptgr3, Bckdha, Fars2,
Scd1, Ube2l3, Tkt, Slc25a20, Letmd1, Rasl12, Eif4a1, Mknk2, Rn18s, Gpat4, Elovl5, Coq9, Serpinh1, Tspan3, Tnfaip1, Vcp, Cd164, Tmem45b, Mmd, Etfa, Echs1, Grina, Cs, Pnpla2, Ces1d,
Mark2, Tns1, Hp, Eci1, Ormdl3, Aoc3, Mlxipl, Slc25a5, Morf4l2, Laptm4a, Dhrs7, Gatd3a, Syvn1, Acot11, Myl3, Nfe2l1, Tmem184b, Suclg1, Cd1d1, Ndufa10, Idh3b, Cdo1, Dusp1, Adss1, Bag1,
Rpn2, Pfkm, Ndufa9, Plin2, Ctsb, Zfand3, Rragc, Acsl5, Lpl, Oxct1, Thrsp, Maged1, Acss1, Ctnna1, Atad3a, Pla2g15, Coasy, Mrpl10, Sfxn1, Pkm, Ppp2ca, Fh1, Itm2b, Mrpl50, Hspa8,
Pank1, Gpd1, Septin2, Prkar2b, Ckmt2, Vdac1, Ca3, Trf, Ybx1, Cpt2, Abcd3, Cpt1b, Nmt1, Inafm2, Alas1, Dgat2, Acadl, Eif5, Cd81, Ptp4a1, Acly, Rnpepl1, Grsf1, Fitm2, Hibadh,
Etfrf1, Dlst, Mtch2, Lrp10, Vps35, Trap1, Actb, Parm1, Gnb1, Coq6, Plin4, Eef2, Mfn2, Ubg, Uba52, Atp1a2, Hspb6, Prxl2a, Gars1, Ubb-ps, Zfp36l1, Perm1, Aqp1, Camta2, Cct6a, Slc2a4,
Acsl1, Eno1, Ccdc3, Aldh4a1, Tuba1b, Tmem109, Rnf11, Prelid3b, Etfdh, Aatk, Apmap, Hsp90ab1, Prelp, Acaa1a, Ppm1m, Clstn3, Snx17, Hadhb, Pcca, C3, Atp2a1, Isca1, Psmd4, Xbp1, Fbxw5,
Gja1, Gpd2, Clic4, Slc25a19, Spop, Atp1b3, Gspt1, Sort1, Cyc1, H1f2, Eif3l, Ech1, Sparc, Ahcyl1, Cyb5b, Ppm1b, Atp2a2, Ginm1, Gm12816, Esam, Aldh2, Retsat, Prkacb, Vldlr, Ppm1a,
Scp2, Sgk1, Wbp2, Nap1l4, Ndufs2, Hspd1, Ndn, Acacb, Arl6ip1, Itpr1, Sif1, Aldh6a1, Eef1g, Txnip, P2rx5, Idh1, Lep, Idh2, Tmbim6, Acaa2, Tnnt1, Lypla2, Atp6ap1

Gene set: Mouse brown fat 5 months vs 24 months GSE25325 aging:282
Study: GSE25325
